Organism: Homo sapiens
Source: Harmonizome dataset Carcinogenome Chemical Perturbation Carcinogenicity Signatures
Set type: small molecule perturbation
Association: gene-small molecule perturbation associations by differential expression of gene following small molecule perturbation
Measurement: gene expression by L1000 assay

Increased expression (14):
SMARCD2, UBQLN2, RFNG, AMDHD2, NOTCH1, ZFP36, MAP7, LSR, GPER1, HLA-DRA, CXCL2, IKZF1, PRR15L, TRIB3

Decreased expression (19):
GNAS POLR2I CASP3 CD320 IARS2 NT5DC2 CDC25B LYPLA1 ZNF586 LDHD TEX10 RRP12 CPSF4 HMGCS1 SNX11 DDX3Y COX6B1 TLE1 CCNB2

Set: CRCGN014_HEPG2_24H:H14
piperonyl-butoxide 40.0 um perturbation at 24 h in HEPG2 (Carcinogenome)
